Organism: Mus musculus
Source: Enrichr library RummaGEO DrugPerturbations 2025
Set type: genes differentially expressed after treatment with a drug or compound
Resource: https://rummageo.com/

Up-regulated or higher (1289):
Aaas, Abca5, Abcg1, Abhd2, Abi1, Abi2, Abl1, Abl2, Ablim1, Abracl, Acbd3, Ackr1, Acot9, Acsl4, Acta2, Actn1, Actn4, Actr3, Acvr1b, Adam10, Adam15, Adam19, Adamts12, Adamts4, Adamts9,
Adap1, Adgrg1, Adprh, Aebp2, Afp, Aga, Agfg1, Ahnak, Aim2, Ajuba, Akap6, Akr1b1, Akt3, Alcam, Aldh18a1, Aldh1b1, Aldoc, Alg8, Alkbh6, Amdhd2, Amot, Anapc4, Angpt2, Ankrd1, Ankrd6,
Ano10, Antxr2, Anxa1, Anxa2, Anxa3, Anxa4, Ap1s1, Ap3b1, Apaf1, Aph1b, Apoc2, App, Arfip1, Arhgap1, Arhgap18, Arhgap22, Arhgap25, Arhgap27, Arhgdia, Arhgef2, Arhgef5, Arl2bp, Arl4c, Armc10, Armcx2,
Armcx4, Armcx6, Arpc1b, Arpc2, Arrb1, Arsk, Dok1, Asah1, Asap1, Asxl1, Atf1, Atic, Atp13a2, Atp5if1, Atp5mf, Atp6v0d2, Atp7b, Atp8b2, Atxn10, AU040320, Avpi1, Azin2, B3galt9, B4galt6, B9d1,
Bche, Bcl10, Bcl2, Bcl2l11, Best1, Bex2, Bicc1, Bloc1s2, Bmal2, Bmi1, Bmp8b, Bmper, Bptf, Brd8, Bsg, Btbd3, Btc, Btg3, C1qtnf6, C2cd4c, C2cd5, Cacfd1, Cacna1b, Cacna2d3, Cacnb3,
Calm2, Camk1, Cand2, Capg, Capn2, Capns1, Caprin2, Capza2, Capzb, Casp2, Casp3, Cast, Cav2, Cavin2, Cbfb, Cbl, Cblb, Ccdc120, Ccdc146, Ccdc24, Ccdc34, Ccdc80, Ccdc88c, Ccdc9b, Cchcr1,
Ccl20, Ccn2, Ccna2, Ccnb1, Ccnb2, Ccne1, Ccser2, Cct7, Cd14, Cd151, Cd207, Cd244a, Cd248, Cd276, Cd2ap, Cd300a, Cd34, Cd47, Cd63, Cd9, Cd93, Cdc25a, Cdc42, Cdc42se2, Cdc73,
Cdca4, Cdca7l, Cdh5, Cdhr2, Cdin1, Cdk1, Cdk12, Cdk17, Cdk4, Cdk6, Cdkl3, Cdkn1a, Cdkn2c, Cdr2, Cdr2l, Cdyl, Cenpi, Cep170, Cep192, Cep55, Cep72, Cercam, Cerk, Cers6, Cetn3,
Cfap69, Cgref1, Chaf1b, Champ1, Chchd5, Chic2, Chid1, Chmp2b, Chmp4b, Chmp4c, Chst13, Chst2, Cip2a, Ckap2, Clcf1, Cldn1, Clec1a, Clec7a, Clic1, Clip2, Clptm1l, Clu, Clvs2, Cmtm7, Cnot6,
Cntln, Col12a1, Col1a1, Col1a2, Col3a1, Col4a1, Col4a2, Col5a2, Col8a1, Commd10, Coq8b, Coro1c, Crebbp, Crim1, Crlf2, Crtap, Crybb3, Csnk1e, Csrp1, Cstf2, Cstf3, Ctnna1, Ctps2, Ctsd, Ctsk,
Cttn, Cttnbp2nl, Cul7, Cxadr, Cyb5r1, Cyp20a1, Cyp51, Cyria, Cystm1, Cyth3, Cyyr1, Dapp1, Dbn1, Dbndd2, Dcp1a, Dctd, Ddb1, Ddias, Ddit4l, Ddr1, Ddx52, Degs1, Dennd1b, Desi2, Dgkz,
Dhrs13, Dhrs9, Diaph3, Dip2b, Disp1, Dlgap4, Dlgap5, Dll4, Dnah11, Dnaja2, Dnajc10, Dnajc8, Dnmt3a, Dnttip1, Dok4, Donson, Dpep2, Dpf1, Dpysl2, Dr1, Drc4, Dsn1, Dtx3, Dtx4, Dusp4,
Dynll1, Dynlt3, Dysf, Dzip3, E2f3, Ecscr, Ect2, Eef1b2, Eef1d, Eef1g, Eef2kmt, Eeig2, Efna4, Efnb2, Ehbp1l1, Ehd4, Ehmt2, Eid1, Eif2ak4, Eif3f, Eif3h, Eif6, Elapor1, Elfn2, Elmo2,
Elovl1, Eml2, Emp1, Emp2, Enc1, Enpp4, Entpd2, Entpd6, Eogt, Epb41l2, Epn2, Eps15, Erlec1, Ermap, Ern1, Esm1, Esyt1, Esyt2, Etf1, Ets2, Etv5, Exo5, Exoc3l4, F11r, F2r,
F2rl1, Faap20, Fam110a, Fam110c, Fam110d, Fam117a, Fam204a, Fanci, Farp1, Fat1, Fat4, Fblim1, Fbn1, Fbxl14, Fbxw11, Fcho2, Fchsd1, Fem1b, Fgd1, Fgd3, Fgfr2, Fgl2, Fhdc1, Fhit, Filip1,
Filip1l, Fkbp1a, Fli1, Flna, Flnb, Flot1, Fmn1, Fmnl2, Fmnl3, Fmo4, Fnbp1l, Fndc10, Fosl1, Foxn2, Fpgt, Frmd4a, Fscn1, Fstl1, Fto, Fundc1, Fus, Fxyd5, Fyn, Fzd6, Fzr1,
G6pdx, Gabpb1, Galnt10, Galnt15, Galnt18, Gar1, Gars1, Gask1a, Gask1b, Gba1, Gca, Gfod1, Ggta1, Gimap8, Gins2, Gipc1, Git1, Gja5, Glipr1, Glis3, Glmp, Gls, Gm2a, Gnai2, Gnb1,
Gng12, Gng2, Gngt2, Gnl3l, Gnpda2, Golim4, Golm1, Golt1b, Gpr176, Gpr18, Gpr55, Gprc5b, Gprin2, Gramd1a, Gramd4, Grb10, Greb1l, Grip1, Grk3, Grn, Gss, Gstcd, Gtse1, Gyg1, H1f4,
H2ac19, H3-3A, Hace1, Haus8, Heg1, Hes1, Hexa, Hhipl2, Hip1, Hltf, Hmgn1, Hmmr, Hnrnpa1, Hnrnpab, Hnrnpu, Homer3, Hsd17b13, Hsf2bp, Hspa4l, Hspbap1, Hspg2, Ica1, Icam1, Idi1, Idua,
Ier5, Ifit2, Ifngr1, Ifnlr1, Ift122, Ift81, Igsf8, Ikbip, Ikbke, Il1rl2, Il1rn, Il33, Il34, Inava, Inhbb, Inpp4b, Insyn1, Iqgap1, Isg15, Isg20, Isyna1, Itga1, Itga2, Itga3, Itga5,
Itga6, Itgad, Itgav, Itgb1, Itgb5, Itih5, Itm2c, Itpkc, Itpr3, Itpripl2, Jak2, Jazf1, Jcad, Jpt1, Jpt2, Kcnj2, Kcnj8, Kcnk16, Kcnmb1, Kctd10, Kctd17, Kctd3, Kctd5, Kdm1a, Kdm5a,
Khdrbs1, KIAA1217, Kif11, Kif15, Kif18b, Mpp1, Kif20b, Kif22, Kifc3, Kiz, Klf10, Klf6, Klf7, Klhdc2, Klhl13, Klhl26, Klhl28, Klhl4, Knl1, Knstrn, Krcc1, Krt18, Krt222, Krt23, Krt8, Ktn1,
L3mbtl3, Lama4, Lama5, Lamc1, Lamtor3, Lbr, Lcn2, Ldb2, Leprot, Lgals3bp, Lgmn, Lhfpl1, Lif, Limk2, Lims1, Lingo1, Lix1l, Lmna, Lnpep, Lox, Lpar2, Lpin3, Lpl, Lpp, Lratd2,
Lrig2, Lrrc3b, Lrrc55, Lrrc8b, Lrrc8e, Lsm7, Lsm8, Lsr, Ltb, Luzp1, Ly6d, Ly6e, Ly75, Lynx1, Lysmd2, Lyve1, Mad2l1, Maea, Mafk, Maged2, Mageh1, Malt1, Man1c1, Man2b2, Map3k1,
Map4, Map4k4, Mapk7, Mapre1, Mapre2, Marchf7, Marcks, Mark2, Marveld2, Mast4, Mbip, Mbnl1, Mbnl2, Mcam, Mcf2l, Mcl1, Mcm2, Mcm6, Mcrip1, Mdfic, Med10, Mef2a, Mef2c, Melk, Meltf,
Meox1, Mest, Metap2, Mex3a, Mex3c, Mfap3, Mfge8, Mfsd6, Micall2, Mideas, Mier2, Miga1, Mis18bp1, Mitf, Mki67, Mlkl, Mllt3, Mmp10, Mmp12, Mmp13, Mmp14, Mmrn2, Mns1, Mnt, Mob1a,
Mob3a, Morc4, Mov10, Mpg, Mphosph6, Mpzl1, Mrpl54, Msantd3, Msmo1, Mta3, Mtfr2, Mthfd1l, Mthfd2l, Mtmr11, Mtpn, Mvd, Myadm, Mybbp1a, Myh9, Myo10, Myo18a, Myo1c, Myo7b, Myo9b, Myof,
Myzap, Mzt1, N4bp1, Nab2, Natd1, Nbdy, Ncapg2, Ncaph, Nck2, Ndfip2, Necap2, Nedd4, Nedd4l, Nedd9, Nek5, Nenf, Neurl1a, Neurl1b, Nfatc2, Nfe2, Nfkb1, Nfkb2, Nfkbil1, Nfkbiz, Ngf,
Niban1, Nid1, Nipal1, Nkx3-1, Nop58, Nos2, Nostrin, Notch3, Notch4, Noxa1, Npat, Npc2, Npdc1, Npffr1, Npm1, Nptn, Nrg4, Nsmce1, Nt5c, Nt5c3b, Nt5e, Ntn4, Nucb2, Nucleolin, Nudt18,
Numbl, Nup205, Nup93, Nusap1, Nxpe4, Ocln, Odr4, Ofd1, Olfml2b, Ophn1, Osbpl10, Osgin1, Osmr, Otud7b, P2rx7, Pabpc1, Pacsin2, Pafah1b3, Pak1ip1, Pak2, Pak4, Panx1, Papolg, Pard3, Parp11,
Parp4, Parp8, Pawr, Pbxip1, Pcdh17, Pck2, Pdcd10, Pdcd5, Pdgfb, Pdlim7, Pdp1, Pea15a, Peak1, Pfdn1, Pfdn5, Pfkfb4, Pfn1, Pgm1, Phc2, Phldb3, Pias1, Pigh, Pign, Pigq, Pik3ap1,
Pik3c2b, Pir, Pkmyt1, Pak1, Pla1a, Pla2g2e, Plac8, Plagl1, Plat, Plaur, Plch1, Pld1, Pld3, Plec, Plekha2, Plekhg2, Plet1, Plin3, Plk2, Plk4, Plp2, Plpp2, Plpp5, Pls1, Plscr3,
Plxnd1, Pnrc2, Podxl, Pofut1, Poglut2, Pold4, Polr1d, Polr2e, Polr3d, Pomk, Pou2f1, Ppfibp1, Ppic, Ppl, Ppp1r14b, Ppp1r18, Ppp1r42, Ppp1r9b, Ppp4r2, Ppt1, Prag1, Prc1, Prcp, Prdm1, Prelid2,
Mbp, Prickle2, Prkab1, Prkca, Prkd2, Prkx, Prmt1, Prmt2, Prmt6, Prr11, Prrc2c, Prrg1, Prrg4, Prss23, Cap1, Prtg, Psma1, Psmd10, Psph, Ptbp3, Ptgfrn, Ptgr1, Ptk7, Ptp4a3, Ptpn12,
Ptpn2, Ptpn23, Ptpre, Ptrh1, Pygb, Pygo1, Qser1, Qsox2, R3hcc1, Rab31, Rab3d, Rac1, Racgap1, Rack1, Rad51b, Radx, Rai14, Ralb, Ralgds, Ranbp1, Rap1b, Rap1gap2, Rapgef2, Rasa2, Rasgrp2,
Rasl10a, Rbbp7, Rbis, Rbl1, Rbm3, Rbmx2, Rbp1, Rbpms, Rcan2, Rcan3, Rcn2, Rcor3, Reep1, Reep5, Relb, Rell1, Rest, Rgl1, Rgs18, Rgs8, Rhbdd1, Rhbdf2, Rhoc, Rhod, Ric8a,
Rims2, Rin1, Rnase12, Rnaseh2b, Rnf128, Rnf144a, Rnf2, Rnf38, Rnps1, Robo1, Rogdi, Rpap3, Rpia, Rpl10a, Rpl11, Rpl12, Rpl13, Rpl13a, Rpl14, Rpl15, Rpl17, Rpl18, Rpl18a, Rpl19, Rpl21,
Rpl22l1, Rpl23, Rpl26, Rpl27a, Rpl28, Rpl29, Rpl3, Rpl31, Rpl32, Rpl35, Rpl36a, Rpl37a, Rpl38, Rpl39, Rpl4, Rpl41, Rpl6, Rpl7, Rpl7a, Rpl8, Rplp0, Rplp1, Rplp2, Rps10, Rps11,
Rps13, Rps14, Rps15, Rps15a, Rps16, Rps18, Rps21, Rps23, Rps24, Rps26, Rps27a, Rps28, Rps29, Rps3, Rps4x, Rps5, Rps6ka3, Rps6ka4, Rps6kc1, Rps7, Rps8, Rps9, Rpsa, Rras, Rras2,
Rtcb, Rundc3b, Runx2, S100a11, S100a16, Sack1a, Sack1g, Sae1, Samd12, Samd13, Samd4, Sars1, Sass6, Scamp5, Scaper, Sccpdh, Scn1b, Scn2a, Scn8a, Sdcbp, Sde2, Sdsl, Sele, Selenoh, Selenon,
Sema4b, Sema6a, Sema6b, Septin10, Septin11, Septin2, Septin5, Serf2, Serinc5, Serpini1, Setx, Sgk3, Sgo1, Spp1, Sh2d4a, Sh3bgrl, Sh3bp4, Sh3gl1, Sh3pxd2b, Sh3tc1, Shc2, Shc4, Shcbp1, Shisa5, Shisa6,
Shroom3, Sinhcaf, Siral2, Ska1, Ska2, Skil, Slamf9, Slc16a1, Slc16a6, Slc26a1, Slc26a2, Slc30a4, Slc35f5, Slc35h1, Slc39a4, Slc39a6, Slc44a3, Slc45a4, Slc48a1, Slc50a1, Slc66a3, Slc7a1, Slc7a7, Smad2, Smad3,
Smarcb1, Smc2, Smc4, Smim22, Smim3, Smoc2, Smpd3, Smpdl3b, Smyd2, Snap23, Sntb2, Snx12, Snx24, Snx5, Snx6, Socs3, Socs5, Socs6, Sorbs2, Sort1, Sowahb, Sowahc, Sox4, Sox9, Sparc,
Spata13, Spata20, Spdl1, Specc1, Specc1l, Spindoc, Spink1, Spint2, Spire2, Spopl, Spryd3, Sptan1, Sptbn1, Sptlc2, Sqle, Src, Add1, Srgap2, Ssbp4, Sstr4, St3gal1, St3gal2, St6galnac4, St8sia4, Stam2,
Stambpl1, Stard6, Stc1, Rp2, Stmn1, Stx12, Sult2b1, Sumo2, Svbp, Sybu, Sytl5, Tab1, Taf1b, Taf9, Tafa2, Tagln2, Tal1, Tanc1, Tasor2, Tax1bp3, Tbc1d24, Tc2n, Tcaf1, Tceal5, Tceal8,
Tceal9, Tcerg1, Tcf19, Tcf7l2, Tdp1, Tes, Tfrc, Tgfa, Tgfb2, Tgfbr1, Tgfbr2, Tgif1, Thbs1, Them6, Timeless, Timp1, Tiparp, Tjp2, Tlnrd1, Tlr1, Tlr6, Tm4sf4, Tm6sf2, Tmc5, Tmc6,
Tmem158, Tmem164, Tmem165, Tmem176a, Tmem176b, Tmem209, Tmem229b, Tmem263, Tmem35b, Tmem37, Tmem43, Tmem51, Tmem62, Tmem86a, Tmem9b, Tmod3, Tmpo, Tmsb10, Tmsb4x, Tmx3, Tnc, Tnfrsf10b, Tnfsf18, Tnrc18, Tomm20,
Top2a, Tor4a, Tox2, Tpd52, Tpd52l2, Tpm1, Tpm3, Tpm4, Tpra1, Tpst2, Tpx2, Trib3, Trim44, Trim47, Trio, Trp53bp1, Trpt1, Tsc22d4, Tspan13, Tspan15, Tspan4, Tspan6, Tspan9, Tstd1, Ttk,
Ttc28, Ttc39a, Ttc5, Ttll12, Tuba1a, Tuba1b, Tubb4a, Tubb6, Tuft1, Tut4, Tvp23b, Twf2, Txndc12, Txndc2, U2surp, Uap1l1, Uba2, Uba7, Ube2c, Uchl1, Ucp2, Uhrf1, Unc5b, Uprt, Usp12,
Usp18, Usp43, Usp50, Ust, Vamp3, Vamp4, Vamp5, Vamp8, Vangl1, Vars1, Vash1, Vasp, Vav3, Vbp1, Vcam1, Vcl, Vcpkmt, Vegfc, Vezt, Vill, Vim, Vps26c, Vsig10, Wasf2, Washc5,
Wdr1, Wdr31, Wnt7a, Xtbd1, Ydjc, Yeats4, Yipf4, Ypel4, Ywhab, Ywhag, Ywhah, Yy2, Zbtb34, Zc3hav1l, Zdhhc20, Zfp202, Zfp217, Zfp280c, Zfp365, Zfp366, Zfp37, Zfp41, Zfp451, Zfp518a, Zfp532,
Zfp608, Zfp704, Zfp775, Zmat3, Zmiz1, Zmym4, ZNF169, ZNF205, ZNF248, ZNF791, Zrsr2, Sp2, Zswim4

Down-regulated or lower (1266):
Aadat, Aagab, Aamdc, Aars1, Aars2, Aarsd1, Aass, Aatk, Abcb10, Abcb11, Abcc6, Abcd3, Abcf2, Abhd11, Abhd14b, Abhd15, Abhd6, Abi3bp, Ablim3, Abt1, Acaa1a, Acaa2, Acad11, Acad8, Acads,
Acadsb, Acadvl, Acat1, Ackr4, Aco1, Acot11, Acot8, Acox1, Acp6, Acsl1, Acsm5, Acss3, Adam11, Adamts13, Adat1, Adck5, Adcy6, Adcy9, Adgra3, Adh4, Adh5, Adhfe1, Adi1, Adipor2, Adk,
Adra1d, Adtrp, Agfg2, Aggf1, Agmat, Agpat2, Agpat3, Agxt2, Ahcy, Ahcyl2, Ahr, Ahsa1, Aifm3, Ak3, Akap1, Akap13, Akap8l, Akt2, Alad, Alas2, Aldh16a1, Aldh2, Aldh4a1, Aldh6a1, Aldh7a1,
Aldh8a1, Alg13, Alkbh5, Als2, Amacr, Amfr, Ammecr1l, Angptl4, Ankrd33b, Ankrd52, Ankzf1, Ap3m1, Ap4m1, Apoa2, Apoc4, Aptx, Aqp4, Aqp9, Arel1, Arhgap35, Arhgap42, Arhgef12, Arhgef15, Arhgef26, Arhgef37,
Arl4a, Arl6ip1, Armc1, Asb13, Asic2, Asl, Aspa, Aspdh, Asphd1, Aspscr1, Tat, Atat1, Atg10, Atg101, Atg14, Atg16l1, Atg16l2, Atg2b, Atg7, Atg9a, Atosa, Atosb, Atp11c, Atp5f1a, Atp5f1d, Atp5f1e,
Atp5mc3, Atp5mg, Atp5pf, Atpaf2, Atraid, Atrn, Atrnl1, B3gat3, B4galnt3, Baat, Bace1, Bag4, Banp, Bbox1, Bcar3, Bcas3, Bckdha, Bckdhb, Bcl9l, Bco2, Bdnf, Bfar, Bhlhe41, Bhmt, Blmh,
Bltp2, Bmp10, Borcs5, Bphl, Brap, Bsdc1, C6, C8g, Ca1, Ca12, Ca14, Ca5a, Cables2, Cabyr, Cacng7, Calb1, Cant1, Capn8, Ca3, Catsper2, Cbs, Ccbe1, Ccdc107, Ccdc157, Ccdc22,
Ccdc85c, Ccnf, Ccny, Ccs, Cdadc1, Cdc37l1, Cdh2, Cdo1, Cebpb, Celf2, Cep43, Cep68, Cerkl, CES3, Chchd10, Chchd2, Chchd7, Chd3, Chfr, Chkb, Chp1, Chpt1, Chrna2, Chrnb2, Chuk,
Ciao1, Ciao3, Ciart, Cib2, Cideb, Cisd1, Cisd3, Clcc1, Clcn2, Clcn4, Clcn7, Cldn12, Cldnd1, Clpb, Clstn3, Cluh, Cmbl, Cmc2, Cmtm6, Cntrl, Coa5, Coasy, Cog4, Col13a1, Col27a1,
Col5a3, Comt, Coq10a, Coq5, Cox11, Cox6c, Cox7a2, Cox7b, Cpa6, Cpox, Cps1, Cpsf4, Cpsf4l, Cpt2, Cradd, Creb3l3, Crem, Crot, Crtc2, Cry2, Crybg3, Cryz, Cs, Cspg5, Csrp3,
Ctcfl, Ctdsp1, Scp2, Cul4a, Cxcl12, Cyb5a, Cyb5b, Cyb5d2, Cyc1, Cyp19a1, Cyp27a1, Cyp2e1, Cyp2u1, Cyp4v3, Cyp7a1, Cyp7b1, Cyp8b1, Daglb, Dalrd3, Dcaf11, Dcaf8, Dct, Dcun1d2, Dcun1d4, Dcxr,
Ddah1, Ddt, Decr1, Decr2, Dera, Desi1, Dexi, Dgcr2, Dhdh, Dhrs1, Dhrs7b, Dhtkd1, Dio1, Dis3l, Dlat, Dlx6, Dmac2, Dmgdh, Dna2, Dnai3, Dnaja3, Dnajb2, Dnajc19, Dnmbp, Dock5,
Dolpp1, Dpm1, Dpp4, Dpp8, Dpp9, Dpy19l1, Dpy19l3, Dpyd, Dpys, Dtx3l, Duox2, Dusp28, Dynll2, Ebp, Ebpl, Ece1, Ech1, Echdc2, Echs1, Eci1, Eci2, Ecm1, Ecsit, Ednra, Edrf1,
Efemp1, Efna5, Ehmt1, Ei24, Eif2b4, Eif4g1, Elac2, Elavl3, Elmod3, Elovl3, Emc6, Emc8, Enpep, Epg5, Ephx2, Epn1, Erln, Etfa, Etfdh, Etnk2, Eva1a, Exd1, Exosc5, Extl1, Faah,
Fah, Fahd1, Faim2, Fam107b, Fam131c, Fam167a, Fam193b, Fancl, Farp2, Fastkd1, Fbp1, Fbxl15, Fbxo22, Fbxo9, Fbxw5, Fcgrt, Fdx1, Fem1a, Fev, Fgf1, Fggy, Fhip2a, Fhod3, Fitm1, Fitm2,
Fkbp4, Fmc1, Fmo5, Foxo3, Foxred1, Fpgs, Fra10ac1, Ftsj1, Fuca1, Fxn, Fxyd1, Rufy3, G6pc1, Gabarapl1, Gabrb3, Gak, Galm, Galntl6, Gapvd1, Gas1, Gatb, Gatc, Gatd3a, Gba2, Gcat,
Gcdh, Gcgr, Gdap1, Gdf10, Gdf2, Gemin2, Gfm1, Gfm2, Ggact, Ghrl, Gid4, Gigyf1, Glo1, Glrx2, Glrx5, Gltpd2, Glul, Glyctk, Gna12, Gna14, Gne, Gorasp1, Got2, Gpat4, Gpbp1l1,
Gpd2, Gphn, Gpld1, Gpr137, Gpr17, Grb14, Grid1, Grik5, Grm5, Grpel1, Grsf1, Grtp1, Gsk3a, Gstk1, Gstz1, H6pd, Haao, Hacl1, Hadh, Hadha, Hagh, Hand2, Harbi1, Hars2, Hbs1l,
Hcrtr2, Hdhd5, Hebp1, Hdc, Hectd3, Hectd4, Helb, Hes6, Hexim1, Hgd, Hhip, Hibadh, Hif1an, Higd1a, Hint2, Hipk2, Hmbs, Hmgcl, Hmgcs2, Hnf1a, Hnrnph3, Hnrnpll, Homer2, Hpd, Hsd17b10,
Hsd17b11, Hsd17b12, Hsd17b4, Hsd17b8, Hsd3b7, Hspa4, Hspb6, Hspb8, Hyal1, Hykk, Hypk, Iah1, Iars2, Ice2, Icmt, Idh3a, Idh3g, Ido2, Ift70b, Igf1, Igfals, Igsf11, Il15ra, Il1rap, Immp2l,
Inmt, Insig2, Invs, Iqgap2, Ireb2, Irf3, Isca2, Iscu, Islr, Isoc1, Itch, Itm2a, Itpa, Itpr1, Ivd, Josd2, Jtb, Kbtbd4, Kcnb1, Kcnk10, Kcnk5, Kctd15, Khdrbs3, Khk, KIAA0040,
Kif13b, Kif1b, Kifc2, Klf15, Klhdc3, Klhl21, Klkb1, Kmo, Kmt2c, Kpna6, Kremen1, Kynu, L2hgdh, L3hypdh, L3mbtl2, Lactb, Lactb2, Lama3, Lamb3, Lamp2, Lap3, Larp1b, Lcat, Ldah, Ldhd, Dld,
Leap2, Letm1, Letmd1, Lgals4, Lgals8, Lgals9, Lgr5, Lhpp, Lias, Lims2, Lin7a, Tgs1, Lipc, Lipe, Lipg, Lipt1, Lman2, Lmf1, Lonp2, Loricrin, Lpin2, Lrig3, Lrit1, Lrit2, Lrp1,
Lrrc14, Lrrc15, Lrrc18, Lrrn3, Lsm14b, Ltbp1, Luc7l, Lzts3, Macrod1, Macroh2a1, Madd, Mafb, Magix, Mamdc2, Man1a, Maob, Map1lc3a, Map3k15, Map3k19, Gck, Gckr, Mapda, Mapk4, Mapkapk5, Marchf2,
Marchf6, Marchf8, Marco, Marf1, Mark3, Masp1, Masp2, Mast3, Mavs, Mbd1, Mbl2, Mcat, Mccc1, Mccc2, Mcm10, Mcrip2, Mcts2, Mcur1, Mdh1, Me3, Mepce, Mettl17, Mettl26, Mettl8, Mfhas1,
Mfsd2a, Mgll, Mgme1, Mgst1, Mical2, Mical3, Mief1, Mief2, Mif4gd, Miga2, Mims1, Mims2, Mindy1, Mindy3, Mipep, Mkln1, Mllt10, Mlxipl, Mlycd, Mmaa, Mmut, Mob2, Mocs1, Mogat1, Mon1a,
Morf4l1, Mospd3, Mpdz, Mpst, Mrpl10, Mrpl2, Mrpl36, Mrpl37, Mrpl38, Mrpl4, Mrpl49, Mrps31, Mrps5, Mrps7, Msh3, Msl3, Msra, Msrb1, Mtarc2, Mtch2, Mterf3, Mtfr1, Mtfr1l, Mthfd1, Mtif2,
Mtif3, Mtmr10, Mtmr4, Mtnr1a, Mto1, Mtus1, Mxi1, Mylk, Myo1b, Myorg, N4bp2, Naa60, Naa80, Nacc2, Nalf2, Naprt, Narf, Nars2, Ncald, Ncan, Ncoa1, Ndfip1, Ndrg2, Ndrg3, Ndst1,
Ndst2, Ndufa5, Ndufa6, Ndufa9, Ndufaf1, Ndufaf4, Ndufb1, Ndufb11, Ndufb2, Ndufb6, Ndufb8, Ndufb9, Ndufc1, Ndufs3, Ndufs5, Ndufs6, Ndufs8, Necab1, Nelfcd, Neurl4, Nf2, Nfix, Nfs1, Nfu1, Ngly1,
Ngrn, Nipsnap1, Nkd1, Nlk, Nlrp6, Nom1, Nop10, Notum, Nova1, Nox4, Npepps, Nploc4, Npr2, Npr3, Nprl2, Nqo2, Nr0b2, Nr1h4, Nr1i3, Nr2f2, Nr2f6, Tec, Nr6a1, Nrp1, Nsd3,
Nsmce4a, Nsun5, Ntn1, Ntng2, Ntrk1, Ntrk2, Nudt1, Nudt14, Nudt3, Nudt6, Nudt7, Nxpe2, Nxt2, Oat, Oaz1, Odad3, Ogfod2, Olig1, Omd, Onecut2, Opa1, Oplah, Optn, Or2h2, Ormdl3,
Osbpl1a, Osbpl9, Osgepl1, Otc, Otulin, Oxsm, Oxsr1, P2ry4, Pah, Pank1, Papln, Paqr7, Pard3, Pard3b, Parp9, Parva, Pax9, Pcca, Pccb, Pck1, Pcmtd1, Pcnx1, Pcsk6, Pcyt2, Pde3b,
Pde8a, Pdha1, Pdilt, Pdp2, Pdpr, Pdss2, Pdzk1, Pdzrn3, Pecr, Peds1, Pemt, Pex11b, Pex11g, Pex12, Pex16, Pex3, Pex39, Pex5, Pex6, Pgap1, Pgm5, Pgpep1, Phb1, Phkg1, Phkg2,
Phospho2, Phyh, Phyhd1, Pi4k2a, Pi4kb, Pigq, Pigr, Pim3, Pipox, Pithd1, Pitpnm2, Pja1, Pknox2, Plbd1, Plcg1, Plcxd2, Plekha6, Plekha8, Plekhh3, Plin5, Plod1, Plpbp, Pls3, Plxna4, Pm20d1,
Pm20d2, Pmm2, Pnkp, Pnldc1, Pnpla6, Pnpla8, Poldip2, Pole4, Polg, Polg2, Polr2b, Polr2i, Pon1, Ppa2, Ppdpf, Ppm1k, Ppm1m, Ppp1r10, Ppp1r12b, Ppp1r37, Ppp1r9a, Ppp2r1b, Ppp2r5a, Ppp4r3a, Ppp5c,
Ppp6r2, Pptc7, Pradc1, Prkag3, Prkar2a, Prkcz, Proca1, Prodh, Prpf4, Prpf6, Prpf8, Prpsap1, Prr14, Prss53, Pskh1, Psma1, Psmb7, Psmc4, Psmc5, Psmd11, Psmd2, Psmd4, Psmd9, Psme3, Psme4,
Psmg3, Ptdss1, Pten, Ptgr2, Ptgr3, Ptk2b, Ptms, Ptprd, Ptprt, Pts, Pxmp4, Pycr3, Pygl, Pyurf, Qdpr, R3hdm4, Rab17, Rabgef1, Rabggta, Rad54l2, Rag2, Ranbp10, Ranbp3l, Ranbp6, Rap2a,
Rarres1, Rars2, Rbbp4, Rbbp9, Rbl2, Rbpms2, Rdh16, Reck, Recql4, Recql5, Reep6, Repin1, Retreg2, Retreg3, Retsat, Rev3l, Rfx4, Rgn, Rgp1, Rhbdd3, Rhot1, Rmc1, Rmdn2, Rmdn3, Rmnd1,
Rnase4, Rnaseh2c, Rnf10, Rnf123, Rnf139, Rnf167, Rnf170, Rnf187, Rnf214, Rnf217, Rnf5, Rorb, Rpain, Rps6kb2, Rptor, Rspo3, Rtf2, Rtn4ip1, Rtp3, Rxra, Saraf, Sardh, Scarb2, Scnn1a, Sco2,
Scyl3, Sdha, Sdhb, Sdhd, Sdk2, Sdr42e1, Sdr9c7, Sec14l2, Sec16b, Sec22c, Sec31b, Selenoi, Selenoo, Sema4g, Sema5b, Senp2, Sephs2, Serac1, Serpina9, Serpinc1, Serpine2, Serpinf1, Sertm2, Setd3, Setdb2,
Sp5, Sfxn5, Sgf29, Sgpp1, Sh2b1, Shld1, Shpk, Shprh, Shroom1, Sik2, Sipa1l1, Sirt3, Sirt7, Slc10a1, Slc12a2, Slc12a7, Slc15a4, Slc15a5, Slc16a10, Slc16a13, Slc17a2, Slc17a5, Slc17a8, Slc1a2, Slc22a3,
Slc22a7, Slc25a13, Slc25a15, Slc25a16, Slc25a20, Slc25a21, Slc25a22, Slc25a23, Slc25a25, Slc25a42, Slc25a45, Slc25a46, Slc25a48, Slc25a51, Slc26a4, Slc27a2, Slc27a5, Slc29a1, Slc2a2, Slc30a10, Slc35a3, Slc35b4, SLC35E2B, Slc35e3, Slc38a3,
Slc38a4, Slc49a4, Slc6a1, Slc6a16, SLCO1B3, Slco2b1, Smarcc2, Smarcd2, Smim26, Smim36, Smug1, Smyd1, Sned1, Sntg2, Sod1, Sod2, Sord, Sos1, Sox6, Spart, Spc24, Spop, Spout1, Srd5a1, Srr,
Ss18l2, Stard10, Stard5, Stard7, Steep1, Stk11, Stmp1, Stradb, Stx17, Stx1b, Sucla2, Suclg1, Sugct, Sult1b1, Suox, Supv3l1, Surf1, Susd4, Syce2, Syne2, Syt3, Taco1, Tada1, Tada2b, Tafazzin,
Taok2, Tapt1, Tars1, Tars3, Tbc1d16, Tbrg4, Tbx3, Tcf21, Tdo2, Tedc2, Tepsin, Tesk2, Tfpi2, Tfr2, Tgfbr3l, Tgfbrap1, Thg1l, Thoc5, Thrb, Thtpa, Tigd5, Timm29, Timm9, Tlcd2, Tle2,
Tle5, Tln2, Tlr5, Tmem120a, Tmem126b, Tmem134, Tmem147, Tmem179, Tmem18, Tmem183a, Tmem19, Tmem219, Tmem243, Tmem25, Tmem250, Tmem254, Tmem256, Tmem260, Tmem266, Tmem276, Tmem69, Tmem86b, Tmem8b, Tmie, Tmprss6,
Tmt1b, Tnrc6c, Togaram1, Tollip, Tom1, Topors, Tpbgl, Tpcn1, Tpm2, Tprkb, Traf6, Trappc10, Trappc8, Trhde, Trim2, Trip4, Trp53inp2, Trpv3, Trub1, Tsc2, Tsc22d3, Tshz1, Tspan12, Tspyl5, Ttc39b,
Ttc39c, Ttc7b, Tubg1, Tusc2, Txndc15, Txnrd2, Txnrd3, Tymp, Tysnd1, Ubac1, Ube2a, Ube2e2, Ube3c, Ube4a, Ubn1, Ubp1, Ubqln1, Ubr3, Ubr5, Ubxn2a, Uchl3, Uck1, Ugt3a1, Ulk2, Upb1,
Upp2, Uqcc1, Uqcrb, Uqcrc2, Uqcrfs1, Uqcrq, Uroc1, Urod, Usp10, Usp14, Usp19, Usp2, Usp24, Usp29, Usp38, Usp4, Usp46, Vipr1, Vkorc1, Vps13c, Vps13d, Blm, Vwa8, WASHC2C, Wbp1l,
Wbp2, Wdcp, Wdfy3, Wdr45b, Wdr7, Wdr91, Wdtc1, Whr1, Wipi2, Wnt9b, Wrap53, Xirp1, Xpnpep3, Xpo7, Xpr1, Xylb, Ybey, Zbtb44, Zbtb7a, Zc3h8, Zcchc24, Zdhhc7, Zfand2b, Zfp2, Zfp354a,
Zfp354b, Zfp367, Zfp410, Zfp445, Zfp672, Zfp91, Zfyve1, Zkscan5, Zkscan7, ZNF444, Znrf1, Znrf3, Zscan26, Zzef1

Set: GSE199899 1 V 0 DIETHYLNITROSAMINE MOUSE
Study: GSE199899
